# 8d fluoxetine hydrochloride

Organism: Rattus norvegicus
Source: Enrichr library TG GATES 2020
Set type: genes differentially expressed in rat or human cells and tissues after a compound
Resource: https://toxico.nibiohn.go.jp/english/

Genes (100):
Extl1, Igll2, Homer1, Adora2b, Parp9, Inhbe, Igg-2a, Srd5a1, Aurkb, Trib3, Esm1, Mgll, Aldh1a1, Aldh1a7, Mpped1, Setd5, Itga6, Vnn1, Ces1d, Phlda3, Jam2, Dedd, Aspa, Otub2, Msi2,
Ctdspl2, Cyp3a23-3a1, Rnft1, Tnfrsf12a, Gstm3, Nid2, S100a8, Gpd2, Ago2, Ivns1abp, Ugt2b1, Akap9, Spring1, Enc1, Blm, Pmp22, Ablim3, Sult2a6, Cenpk, Pdxdc1, Fn3k, Slco3a1, Cyp1a1, Xiap, Lox,
Prss32, Mocos, Stac3, Spidr, Tpr, Por, Me1, S100a9, E2f2, Albfm1, Prpf40a, Slco1a4, Rcan2, Trim5, Tsc22d1, Topbp1, Adipor2, Pkp4, Slc4a1, Rragd, Mcpt1, Zfp770, Trhde, Alas2, Mpzl2,
IGHM, Acer2, R3hdm2, Sdc4, Chd1l, Dtx3l, Rasgef1b, Nr5a2, Herc1, Ahsp, Zfp212, Emp2, Zfp68, Pla2g12a, Zfp618, Slc25a15, Gbgt1, Alox15, Hbb-b1, Tp53inp1, Tmem144, Slc13a4, Thoc2, Tle1, Apol7a
